Organism: Mus musculus
Source: Enrichr library RNAseq Automatic GEO Signatures Mouse
Set type: genes differentially expressed between conditions of a GEO RNA-seq study

Up-regulated or higher (249):
0610030E20Rik, 1600029O15Rik, 1700030K09Rik, 1700109H08Rik, 3110009E18Rik, 5830417I10Rik, 9430025C20Rik, A930033H14Rik, AC149090.1, Adam8, Adcy2, Adh6b, Ankle1, Ankrd53, Ap4m1, Arhgap4, Arhgef1, Arhgef18, Atg16l2, B3gnt3, BC022960, BC025920, Best1, Btnl9, C2cd5,
C920009B18Rik, Cacna1f, Capn6, Cast, Catip, Catsper2, Ccdc159, Ccl28, Cdc50c, Cecr2, Cenatac, Cep162, Cfap54, Ciita, Cndp1, Cntrl, Cpa6, Cplane1, Crebbp, Cyp19a1, D130007C19Rik, Dcdc2b, Degs2, Dennd6b, Dnah7b,
Dnase1l2, Dnhd1, Drd1, Dscc1, Dusp11, Duxbl1, E4f1, Efemp1, Eif1ad19, Eif4e1b, Eml6, Entpd4, Entpd4b, Epb42, Ercc6, Ermap, Ermard, Fam169b, Fam227a, Fam229b, Flt3, Gapdhs, Gdf9, Gdpd3, Gigyf1,
Glb1l, GM10038, Gm1043, GM10434, Gm10548, Gm10654, Gm11225, Gm11847, Gm11879, Gm12503, Gm12573, Gm14667, Gm16867, Gm17709, Gm2011, Gm20715, GM21897, Gm27029, Gm28043, Gm37102, Gm42669, Gm42672, Gm42715, Gm42718, Gm42785,
Gm42878, Gm43498, Gm43960, Gm44715, Gm45038, Gm45105, Gm4791, Gm5316, Gm5380, Gm6480, Gm7972, Gm8956, GM9864, H2-Q6, H2-Q7, H2bc21, Hps1, Hspa1l, Il18bp, Il20rb, Il21r, Ints7, Itgb6, Katna1, Kcnk6,
Kdm3a, Khdc4, Kmt2a, Kmt2c, Kmt2d, Kpna2, Krabd3, Krabd5, Lcor, Lrch3, Lrrc45, Lrrc63, Mamdc4, Gckr, Mapk11, Mdn1, Med12, Mphosph9, Msh4, Mss51, Mterf3, Mutyh, Mx1, Myo19, Myo9b,
Myt1, Naip5, Nbeal2, Ndnf, Nelfa, Nktr, Nlrc4, Nopchap1, Nscme3l, Nvl, Onecut3, Or51ab3, Ovgp1, Pard3, Paxbp1, Pcdhb6, Pcdhga11, Pcdhga3, Pcdhgb2, Pcdhgb5, Pcdhgb6, Pde6h, Pdgfrb, Phf11d, Phf21a,
Pisd, Pisd-ps1, Pisd-ps2, Pkdrej, Pkib, Pknox2, Plac9, Plekha5, Prkd2, Proser3, Prpf38b, Psmb11, Pvr, Rad51c, Rag2, Ramacl, Rbm33, Rec114, Rec8, Rfx1, Riiad1, RP23-281F13.1, RP23-354L15.1, RP23-359P19.1, RP23-417L14.6,
RP24-156K15.2, RP24-560O24.2, RP24-77E13.10, Rpl15-ps3, Rpl26, Rpl29, Rps7, Rsl1, Rttn, Scin, Skint4, Slc15a1, Slc23a4, Slc25a41, Slc25a47, Slc2a4rg-ps, Slc39a2, Slc9b2, Slf2, Smg1, Spaca6, Srrm1, Srrm2, Srsf11, Thpo,
Tincr, Tmem140, Tmem254, Tmem72, Tpm3, Tra2a, Traf5, Triml1, Trpv3, Tshz2, Txlnb, Ubn2, Usp40, Vasn, Wdr97, Xndc1, Zcchc8, Zfp133-ps, Zfp708, Zfp738, Zfp781a, Zfp951, Zfp998, Znf41-ps

Down-regulated or lower (250):
1110065P20Rik, 1700056E22Rik, Aacs, Aarsd1, Abi3bp, Acp1, Acyp2, Adam19, Adamtsl1, Agtr2, Ak5, Akr1c13, Alk, Amd-ps3, Ap2s1, Apex1, Apol7b, Arhgef28, Arxes2, Atp5f1e, Atp5mg, Atp5po, B430305J03Rik, Bag5, Bex3,
Bhlhe22, Bmyc, Bola1, Brk1, Btbd6, C1ql2, Cacna1s, Ccdc61, Ccer2, Cdkn2d, Cep15, Cetn2, Chac2, Chrm2, Chrna6, Chst2, Ciapin1, Cisd1, Cnih3, Cops5, Cops9, Cox6b1, Cox7a2l, Ctsk, Cyp51,
Dact2, Ddx43, Dgkg, Dhcr7, Dmac1, Dnlz, Drd2, Dtd2, Dusp4, Dynlrb1, Dynlt2b, E130208F15Rik, E2f1, Eif1ad, Eif2b3, Eif3j1, Elob, Emc6, Enox2, Esrrb, Etfa, Fam32a, Fam43b, Fbxl15, Fbxo6,
Fcor, Fcrlb, Fdps, Fgfrl1, Fkbp9, Fosb, Foxb2, Fsaf1, Ftl1-ps1, Gcsh, Gipc1, Gm10941, Gm12751, Gm14434, Gm14584, Gm14681, Gm15459, Gm17641, Gm26558, Gm3375, Gm5617, Gm5641, Gm6565, Gm9403, Gpat3,
Gpx1, Hba-a1, Hebp1, Hmgcs1, Hmgn5, Htr6, Idi1-ps1, Ifit1bl1, Ighm, Il17re, Iqschfp, Kcnn3, Khk, Klc3, Lars2, Lmo2, Lss, Lurap1l, Lypd6, Lzts1, Mab21l1, Mchr1, Mcrip1, Mdk, Mfap3l,
Mien1, Mgat2, Mpst, Mrm1, Mrpl12, Mrpl16, Mrpl19, Mrpl20, Mrps24, Mttp, Mvd, Mydgf, Myl6, Ndufa2, Ndufa7, Ndufaf2, Ndufaf5, Ndufb7, Ndufv3, Nedd8, Nefm, Neurod2, Nfu1, Nhp2, Nod2,
Npas1, Nsdhl, Nt5c, Nudcd2, Ostc, Pacrg, Pcdh20, Pcdhb10, Pcdhb8, Pcdhb9, Pcdhga7, Pdcd5, Pglyrp1, Pgm5, Plch1, Plpp2, Plvap, Pnp, Polr3b, Pradc1, Prdx3, Prdx4, Prkcb, Psma6, Psma7,
Psmb3, Psmb4, Psmb7, Ptger4, Ptges2, Rab33a, Rcn2, Rfesd, Rfk, Rgs8, Rhoj, Rpl7l1, Rsad2, Rtraf, Rwdd2a, Sap18b, Sar1b, Scrn1, Sdhaf4, Sdhb, Sdhd, Selenom, Septin6, Sfr1, Slc15a2,
Slc25a1, Slc2a12, Slc35d3, Slc7a3, Smdt1, Smoc2, Sncg, Snx10, Snx30, Sostdc1, Sphk1, Spr, Spred3, Spryd4, Srp14, Ssna1, Ssr2, Stmn3, Synpr, Tasp1, Tbx4, Tent5b, Thbs1, Timm13, Timm23,
Timm8b, Tmed3, Tmem161a, Tmem229b, Tmem254, Tomm6, Tpst1, Tpt1-ps3, Trappc2l, Tst, Ttc12, Txn1, Txndc5, Ufc1, Uqcrb, Usp50, Vkorc1, Vstm4, Wnt4, Ywhaq, Zfp213, Zfp960, Zfp993, Znhit1, Znhit2

Gene set: Math5 Dlgn Postnatal Day GSE125479 1
Study: GSE125479
